Organism: Homo sapiens
Source: Harmonizome dataset Tahoe Therapeutics Tahoe 100M Perturbation Atlas
Set type: drug perturbation
Association: gene-drug perturbation associations by differential expression of gene following drug perturbation
Measurement: gene expression by RNA-seq

Increased expression (100):
- FMN1 (formin 1)
- GBE1 (1,4-alpha-glucan branching enzyme 1)
- LINGO2 (leucine rich repeat and Ig domain containing 2)
- CTNNA1 (catenin alpha 1)
- AKAP12 (A-kinase anchoring protein 12)
- HSP90AB1 (heat shock protein 90 alpha family class B member 1)
- ATXN1 (ataxin 1)
- IGF2BP2 (insulin like growth factor 2 mRNA binding protein 2)
- HDAC9 (histone deacetylase 9)
- FNDC3B (fibronectin type III domain containing 3B)
- DST (dystonin)
- MDGA2 (MAM domain containing glycosylphosphatidylinositol anchor 2)
- SFTPA2 (surfactant protein A2)
- ABTB2 (ankyrin repeat and BTB domain containing 2)
- SIPA1L1 (signal induced proliferation associated 1 like 1)
- PFKFB4 (6-phosphofructo-2-kinase/fructose-2,6-biphosphatase 4)
- TPM3 (tropomyosin 3)
- DCBLD2 (discoidin, CUB and LCCL domain containing 2)
- CLIP4 (CAP-Gly domain containing linker protein family member 4)
- ANGPTL4 (angiopoietin like 4)
- RUNX1 (RUNX family transcription factor 1)
- DSCAM (DS cell adhesion molecule)
- MSN (moesin)
- PPFIA1 (PPFI scaffold protein A1)
- NOTCH2 (notch receptor 2)
- CLIC4 (CLIC family member 4)
- LPP (LIM domain containing preferred translocation partner in lipoma)
- ASPH (aspartate beta-hydroxylase)
- ABL2 (ABL proto-oncogene 2, non-receptor tyrosine kinase)
- HIVEP2 (HIVEP zinc finger 2)
- SEPTIN9 (septin 9)
- OGA (O-GlcNAcase)
- OPHN1 (oligophrenin 1)
- LRRFIP1 (LRR binding FLII interacting protein 1)
- EP300 (EP300 lysine acetyltransferase)
- AFF4 (ALF transcription elongation factor 4)
- HNRNPA1 (heterogeneous nuclear ribonucleoprotein A1)
- KPNA4 (karyopherin subunit alpha 4)
- ENO1 (enolase 1)
- IL1RAPL1 (interleukin 1 receptor accessory protein like 1)
- GOLGB1 (golgin B1)
- STAT1 (signal transducer and activator of transcription 1)
- AKT3 (AKT serine/threonine kinase 3)
- WWTR1 (WW domain containing transcription regulator 1)
- IMMP2L (inner mitochondrial membrane peptidase subunit 2)
- TXNRD1 (thioredoxin reductase 1)
- RERE (arginine-glutamic acid dipeptide repeats)
- EIF2AK2 (eukaryotic translation initiation factor 2 alpha kinase 2)
- MYH9 (myosin heavy chain 9)
- NPM1 (nucleophosmin 1)
- ANKRD28 (ankyrin repeat domain 28)
- HSPA5 (heat shock protein family A (Hsp70) member 5)
- SH3KBP1 (SH3 domain containing kinase binding protein 1)
- EEF1A1 (eukaryotic translation elongation factor 1 alpha 1)
- CTTN (cortactin)
- NEDD4L (NEDD4 like E3 ubiquitin protein ligase)
- IGF1R (insulin like growth factor 1 receptor)
- BNIP3L (BCL2 interacting protein 3 like)
- PTPRM (protein tyrosine phosphatase receptor type M)
- AKAP13 (A-kinase anchoring protein 13)
- EPS8 (EGFR pathway substrate 8, signaling adaptor)
- DIAPH1 (diaphanous related formin 1)
- PHLDA1 (pleckstrin homology like domain family A member 1)
- PCBP2 (poly(rC) binding protein 2)
- FRMD5 (FERM domain containing 5)
- KDM4C (lysine demethylase 4C)
- NR3C1 (nuclear receptor subfamily 3 group C member 1)
- TMTC2 (transmembrane O-mannosyltransferase targeting cadherins 2)
- PJA2 (praja ring finger ubiquitin ligase 2)
- MED13L (mediator complex subunit 13L)
- SFPQ (splicing factor proline and glutamine rich)
- TRIP12 (thyroid hormone receptor interactor 12)
- EMP1 (epithelial membrane protein 1)
- DNAJB6 (DnaJ heat shock protein family (Hsp40) member B6)
- AHNAK (AHNAK nucleoprotein)
- RAD51B (RAD51 paralog B)
- RAPGEF6 (Rap guanine nucleotide exchange factor 6)
- FER (FER tyrosine kinase)
- EXOC6B (exocyst complex component 6B)
- SPTBN1 (spectrin beta, non-erythrocytic 1)
- PPFIBP1 (PPFIB scaffold protein 1)
- NAV1 (neuron navigator 1)
- LRBA (LPS responsive beige-like anchor protein)
- MACROD2 (mono-ADP ribosylhydrolase 2)
- MATR3 (matrin 3)
- COMMD10 (COMM domain containing 10)
- RASAL2 (RAS protein activator like 2)
- MACF1 (microtubule actin crosslinking factor 1)
- AMOTL1 (angiomotin like 1)
- ZBTB20 (zinc finger and BTB domain containing 20)
- RABGAP1L (RAB GTPase activating protein 1 like)
- ACTN1 (actinin alpha 1)
- MED13 (mediator complex subunit 13)
- PPP2R3A (protein phosphatase 2 regulatory subunit B''alpha)
- IFI44L (interferon induced protein 44 like)
- BRIP1 (BRCA1 interacting DNA helicase 1)
- VMP1 (vacuole membrane protein 1)
- ERBIN (erbb2 interacting protein)
- RNF213 (ring finger protein 213)
- GALNT2 (polypeptide N-acetylgalactosaminyltransferase 2)

Decreased expression (100):
- GAPDH (glyceraldehyde-3-phosphate dehydrogenase)
- FN1 (fibronectin 1)
- RPS3 (ribosomal protein S3)
- MT2A (metallothionein 2A)
- RPL35A (ribosomal protein L35a)
- LSAMP (limbic system associated membrane protein)
- VIM (vimentin)
- RPL37A (ribosomal protein L37a)
- PTMA (prothymosin alpha)
- RPLP2 (ribosomal protein lateral stalk subunit P2)
- RPS12 (ribosomal protein S12)
- FTL (ferritin light chain)
- RPS27A (ribosomal protein S27a)
- RPLP1 (ribosomal protein lateral stalk subunit P1)
- TPT1 (tumor protein, translationally-controlled 1)
- RPS13 (ribosomal protein S13)
- RPS6 (ribosomal protein S6)
- RPS8 (ribosomal protein S8)
- RPL12 (ribosomal protein L12)
- RPS29 (ribosomal protein S29)
- TNNC1 (troponin C1, slow skeletal and cardiac type)
- RPL34 (ribosomal protein L34)
- RPL23 (ribosomal protein L23)
- RPS23 (ribosomal protein S23)
- NRG3 (neuregulin 3)
- RPL31 (ribosomal protein L31)
- RPS16 (ribosomal protein S16)
- RPS24 (ribosomal protein S24)
- RPS25 (ribosomal protein S25)
- SREBF2 (sterol regulatory element binding transcription factor 2)
- RPL36 (ribosomal protein L36)
- RACK1 (receptor for activated C kinase 1)
- RPS19 (ribosomal protein S19)
- RPL28 (ribosomal protein L28)
- RPS21 (ribosomal protein S21)
- TMSB10 (thymosin beta 10)
- VDAC1 (voltage dependent anion channel 1)
- GSTO1 (glutathione S-transferase omega 1)
- RPS20 (ribosomal protein S20)
- RPLP0 (ribosomal protein lateral stalk subunit P0)
- PMEL (premelanosome protein)
- RPS27 (ribosomal protein S27)
- RPL19 (ribosomal protein L19)
- RPL9 (ribosomal protein L9)
- NAP1L1 (nucleosome assembly protein 1 like 1)
- RPL38 (ribosomal protein L38)
- RPL32 (ribosomal protein L32)
- ICAM1 (intercellular adhesion molecule 1)
- SERPINE2 (serpin family E member 2)
- RPL7A (ribosomal protein L7a)
- SCD (stearoyl-CoA desaturase)
- RPS17 (ribosomal protein S17)
- RPS15 (ribosomal protein S15)
- SLC38A1 (solute carrier family 38 member 1)
- EIF1 (eukaryotic translation initiation factor 1)
- RPL36A (ribosomal protein L36a)
- RPS14 (ribosomal protein S14)
- WSB1 (WD repeat and SOCS box containing 1)
- RPL11 (ribosomal protein L11)
- RPL27A (ribosomal protein L27a)
- HSP90B1 (heat shock protein 90 beta family member 1)
- S100A9 (S100 calcium binding protein A9)
- CTSD (cathepsin D)
- RPL30 (ribosomal protein L30)
- TFRC (transferrin receptor)
- FTH1 (ferritin heavy chain 1)
- RPL13A (ribosomal protein L13a)
- SLC25A5 (solute carrier family 25 member 5)
- HMGA1 (high mobility group AT-hook 1)
- RPL8 (ribosomal protein L8)
- UBB (ubiquitin B)
- LITAF (lipopolysaccharide induced TNF factor)
- RPL35 (ribosomal protein L35)
- HSPB1 (heat shock protein family B (small) member 1)
- RPS11 (ribosomal protein S11)
- KAZN (kazrin, periplakin interacting protein)
- CSTB (cystatin B)
- RPS10 (ribosomal protein S10)
- IFITM3 (interferon induced transmembrane protein 3)
- TUBB4B (tubulin beta 4B class IVb)
- ST13 (ST13 Hsp70 interacting protein)
- RPS2 (ribosomal protein S2)
- LAMTOR5 (late endosomal/lysosomal adaptor, MAPK and MTOR activator 5)
- RPL27 (ribosomal protein L27)
- TOP2A (DNA topoisomerase II alpha)
- DDTL (D-dopachrome tautomerase like)
- NACA (nascent polypeptide associated complex subunit alpha)
- TUBB (tubulin beta class I)
- PPDPF (pancreatic progenitor cell differentiation and proliferation factor)
- RPL26 (ribosomal protein L26)
- RPL37 (ribosomal protein L37)
- TENM1 (teneurin transmembrane protein 1)
- UBA52 (ubiquitin A-52 residue ribosomal protein fusion product 1)
- TOMM7 (translocase of outer mitochondrial membrane 7)
- EIF2AK1 (eukaryotic translation initiation factor 2 alpha kinase 1)
- KIF4A (kinesin family member 4A)
- PRELID1 (PRELI domain containing 1)
- YBX1 (Y-box binding protein 1)
- PRAME (PRAME nuclear receptor transcriptional regulator)
- SERF2 (small EDRK-rich factor 2)

Gene set: Tubulin inhibitor 6_SK-MEL-2
Tubulin inhibitor 6 perturbation in SK-MEL-2 cell line (Tahoe Therapeutics)
